10074-G5
Homo sapiens, Enrichr library Proteomics Drug Atlas 2023

Set type: proteins whose abundance changes after treatment with a compound
Resource: https://www.nature.com/articles/s41587-022-01539-0

Up-regulated or higher (143):
- ABHD15 (abhydrolase domain containing 15)
- ABLIM2 (actin binding LIM protein family member 2)
- ABRACL (ABRA C-terminal like)
- ACTR3B (actin related protein 3B)
- AKAP12 (A-kinase anchoring protein 12)
- ANKRD16 (ankyrin repeat domain 16)
- ANKRD40 (ankyrin repeat domain 40)
- ARL6IP6 (ARF like GTPase 6 interacting protein 6)
- ASAP2 (ArfGAP with SH3 domain, ankyrin repeat and PH domain 2)
- ASNS (asparagine synthetase (glutamine-hydrolyzing))
- AZGP1 (alpha-2-glycoprotein 1, zinc-binding)
- BLOC1S6 (biogenesis of lysosomal organelles complex 1 subunit 6)
- CAMTA2 (calmodulin binding transcription activator 2)
- CAPZB (capping actin protein of muscle Z-line subunit beta)
- CCDC167 (coiled-coil domain containing 167)
- CD320 (CD320 molecule)
- CEP112 (centrosomal protein 112)
- CEP295 (centrosomal protein 295)
- CEP89 (centrosomal protein 89)
- CHRD (chordin)
- CIAO2B (cytosolic iron-sulfur assembly component 2B)
- CLDN3 (claudin 3)
- COA5 (cytochrome c oxidase assembly factor 5)
- CORO2B (coronin 2B)
- COX10 (cytochrome c oxidase assembly factor heme A:farnesyltransferase COX10)
- COXFA4 (cytochrome c oxidase associated subunit FA4)
- CPA4 (carboxypeptidase A4)
- CRCP (CGRP receptor component)
- CST6 (cystatin E/M)
- CTNND2 (catenin delta 2)
- DDIT4 (DNA damage inducible transcript 4)
- DENND1A (DENN domain containing 1A)
- DGKH (diacylglycerol kinase eta)
- DRC4 (dynein regulatory complex subunit 4)
- DUS4L (dihydrouridine synthase 4 like)
- DXO (decapping exoribonuclease)
- ELFN1 (extracellular leucine rich repeat and fibronectin type III domain containing 1)
- ENTPD4 (ectonucleoside triphosphate diphosphohydrolase 4)
- F3 (coagulation factor III, tissue factor)
- FAM135A (family with sequence similarity 135 member A)
- FAM135B (family with sequence similarity 135 member B)
- FBLIM1 (filamin binding LIM protein 1)
- FGFRL1 (fibroblast growth factor receptor like 1)
- GALNT10 (polypeptide N-acetylgalactosaminyltransferase 10)
- GALNT18 (polypeptide N-acetylgalactosaminyltransferase 18)
- GATAD1 (GATA zinc finger domain containing 1)
- GLS (glutaminase)
- GLT8D1 (glycosyltransferase 8 domain containing 1)
- GOLGA4 (golgin A4)
- GTF3C6 (general transcription factor IIIC subunit 6)
- H3C1 (H3 clustered histone 1)
- HAUS4 (HAUS augmin like complex subunit 4)
- HECA (HECA ribonucleoprotein granule regulator)
- HERC3 (HECT and RLD domain containing E3 ubiquitin protein ligase 3)
- HKDC1 (hexokinase domain containing 1)
- HRH1 (histamine receptor H1)
- IGF1R (insulin like growth factor 1 receptor)
- ING5 (inhibitor of growth family member 5)
- KATNBL1 (katanin regulatory subunit B1 like 1)
- KDM4C (lysine demethylase 4C)
- KMT2E (lysine methyltransferase 2E (inactive))
- KNDC1 (kinase non-catalytic C-lobe domain containing 1)
- LAPTM4A (lysosomal protein transmembrane 4 alpha)
- LYST (lysosomal trafficking regulator)
- MALT1 (MALT1 paracaspase)
- MANEAL (mannosidase endo-alpha like)
- MAZ (MYC associated zinc finger protein)
- MCRIP2 (MAPK regulated corepressor interacting protein 2)
- MEST (mesoderm specific transcript)
- MICAL2 (microtubule associated monooxygenase, calponin and LIM domain containing 2)
- MIS12 (MIS12 kinetochore complex component)
- MRPS11 (mitochondrial ribosomal protein S11)
- MT1E (metallothionein 1E)
- MT1F (metallothionein 1F)
- MT1X (metallothionein 1X)
- MT2A (metallothionein 2A)
- MTHFD2 (methylenetetrahydrofolate dehydrogenase (NADP+ dependent) 2, methenyltetrahydrofolate cyclohydrolase)
- NFU1 (NFU1 iron-sulfur cluster scaffold)
- NME6 (NME/NM23 nucleoside diphosphate kinase 6)
- NRP1 (neuropilin 1)
- PABPC1 (poly(A) binding protein cytoplasmic 1)
- PACS2 (phosphofurin acidic cluster sorting protein 2)
- PALB2 (partner and localizer of BRCA2)
- PDGFA (platelet derived growth factor subunit A)
- PDP2 (pyruvate dehydrogenase phosphatase catalytic subunit 2)
- PHF20L1 (PHD finger protein 20 like 1)
- PLPP6 (phospholipid phosphatase 6)
- PROSER3 (proline and serine rich 3)
- PSAT1 (phosphoserine aminotransferase 1)
- PSEN2 (presenilin 2)
- R3HDM2 (R3H domain containing 2)
- RAB28 (RAB28, member RAS oncogene family)
- REEP1 (receptor accessory protein 1)
- RNF138 (ring finger protein 138)
- RPL10A (ribosomal protein L10a)
- RPL28 (ribosomal protein L28)
- RTL8C (retrotransposon Gag like 8C)
- SAXO6 (stabilizer of axonemal microtubules 6)
- SAYSD1 (SAYSVFN motif domain containing 1)
- SCLT1 (sodium channel and clathrin linker 1)
- SCN11A (sodium voltage-gated channel alpha subunit 11)
- SEMA4D (semaphorin 4D)
- SGMS1 (sphingomyelin synthase 1)
- SH3RF2 (SH3 domain containing ring finger 2)
- SLC1A1 (solute carrier family 1 member 1)
- SLC1A4 (solute carrier family 1 member 4)
- SLC1A5 (solute carrier family 1 member 5)
- SLC25A28 (solute carrier family 25 member 28)
- SLC25A30 (solute carrier family 25 member 30)
- SLC29A2 (solute carrier family 29 member 2)
- SLC37A1 (solute carrier family 37 member 1)
- SLC7A11 (solute carrier family 7 member 11)
- SLC7A6 (solute carrier family 7 member 6)
- SPC24 (SPC24 component of NDC80 kinetochore complex)
- STEAP1 (STEAP family member 1)
- STOML1 (stomatin like 1)
- TLCD4 (TLC domain containing 4)
- TLE1 (TLE family member 1, transcriptional corepressor)
- TLE5 (TLE family member 5, transcriptional modulator)
- TMEM51 (transmembrane protein 51)
- TNFRSF6B (TNF receptor superfamily member 6b)
- TNKS2 (tankyrase 2)
- TNXB (tenascin XB)
- TOPORS (TOP1 binding arginine/serine rich protein, E3 ubiquitin ligase)
- TPCN1 (two pore segment channel 1)
- TPGS2 (tubulin polyglutamylase complex subunit 2)
- TRAPPC2 (trafficking protein particle complex subunit 2)
- TRIM15 (tripartite motif containing 15)
- TRIM7 (tripartite motif containing 7)
- TRMO (tRNA methyltransferase O)
- TSEN15 (tRNA splicing endonuclease subunit 15)
- TXNRD1 (thioredoxin reductase 1)
- TYSND1 (trypsin like peroxisomal matrix peptidase 1)
- UNC13D (unc-13 homolog D)
- UPP1 (uridine phosphorylase 1)
- VPS54 (VPS54 subunit of GARP complex)
- ZFP30 (ZFP30 zinc finger protein)
- ZFP62 (ZFP62 zinc finger protein)
- ZFYVE21 (zinc finger FYVE-type containing 21)
- ZFYVE28 (zinc finger FYVE-type containing 28)
- ZNF14 (zinc finger protein 14)
- ZNF761 (zinc finger protein 761)
- ZSCAN5A (zinc finger and SCAN domain containing 5A)

Down-regulated or lower (143):
ABHD13 ABTB1 APEX2 ARHGEF28 ASB8 ATP6V0A1 BAG3 BBS1 BLOC1S3 BLOC1S4 C4BPA CA8 CCDC102A CCDC158 CCDC57 CCDC73 CCND1 CCND3 CD82 CDKN1A CDKN1B CKM CLCN6 CPOX CPPED1
CREBZF CREG1 CRYM CTHRC1 CUL9 CYP1A1 DAPK2 DNAJB2 DNAL4 EPHB3 EWSR1 F5 F8 FADS1 FAM117A FAM171B FAM199X FAM219B FAM221A FBXL15 FBXL8 FBXO33 FGB FGFBP1 FIZ1
FKBPL FN1 FTH1 FTL FZR1 GALNT5 GATA6 GMPR GORAB GPRC5C GRAMD2B GRN IFIT1 IGFBP5 IKBKG IQSEC2 IRF9 ITGA1 ITGA7 JUN LGALSL LMCD1 LMX1B LZTS1 MDM2
MED18 MSRB2 MTRF1L NR4A2 NRBP2 NTSR1 NUCKS1 OASL OSGIN1 PARP8 PBXIP1 PCSK5 PGBD2 PHLDA3 PHLDB3 POMGNT1 PPIE PPP1R2B PPP2R2D PRMT2 PRR36 PSME1 RAB27B RAD52 RAP1B
RASSF2 RBX1 RLIM RNF126 RNF13 RNF4 RNF8 RPP21 RPUSD1 S100A5 SAMTOR SARAF SASH1 SET SGCB SH3BGRL2 SHFL SIDT2 SLC39A4 SNCA SPHK2 SYPL1 TMEM135 TP53 TPM1
TRAF3IP2 TSPAN3 TTC17 TUBAL3 TUBB4A USP27X VAV1 VTN VWA5A WTAP YBX3 ZDHHC18 ZFP37 ZNF296 ZNF518B ZNF593 ZNF655 ZNF808
